Human brain (frontal cortex) 28 years vs 100 years GSE53890 aging:228
Homo sapiens, Enrichr library Aging Perturbations from GEO

Study: GSE53890
Set type: genes differentially expressed between older and younger samples
Resource: http://www.ncbi.nlm.nih.gov/geo/

Up-regulated or higher (244):
ABHD14B, ACKR1, ADD3, ADGRG1, AGAP10P, AGAP4, AGAP7P, AHCYL1, ALOX5AP, AMY1A, ANKRD20A11P, ANKRD20A9P, ANKRD36B, ANO8, ANXA2, ANXA2P2, AP1G2, APCDD1, APLNR, APOD, APOLD1, ARHGEF25, ARL17B, ATOSA, ATP1B1,
ATP1B2, BBS2, C1orf162, C1QA, C1QB, C5AR1, CAMK1D, CAMK2G, CCN1, CCN2, CD14, CD163, CD74, CD93, CDR1, CEBPD, CENATAC, CFHR1, CHURC1, CIT, CLDN5, CLIC1, CLK1, CNN3, COL9A3,
COPG2IT1, CORO6, COTL1, CP, CPLX1, CSF3, CYP1B1, DDIT4, DSP, DUSP1, ECM1, EDN1, EFEMP1, EIF3CL, ELOVL7, ETNPPL, F3, FADS1, FAHD2CP, FAM107A, FKBP5, FKSG49, FOS, FTX, GALNT15,
GFAP, GJB2, GJB6, GMPR, GOLGA8A, GOLGA8B, GPR183, GPR34, GTF2H3, H2AC19, H2AC6, H3-3B, HBA1, HBB, HBD, HBG2, HCK, HCLS1, HERC2P9, HHATL, HILPDA, HLA-DPA1, HLA-DRA, HLA-DRB5, HNRNPU,
ID2B, IFITM2, IFITM3, IL33R, ITGB4, ITM2A, KCNN3, KCTD12, KLF4, LENG8, LINC00342, LINC00537, LINC00632, LINC00844, LINC01000, LINC01094, LOC100133583, LOC100190986, LOC100272216, LOC100288656, LOC100289333, LOC100505584, LOC100505937, LOC100506076, LOC100506922,
LOC100506948, LOC100507625, LOC100509093, LOC100509558, LOC101928307, LOC399491, LOC729732, LPL, LRRC32, LYVE1, MALAT1, MDH1, MEG8, MEST, MFSD1, MGC12488, MGP, MIAT, MICU2, MIR124-1HG, MSN, MT-ND6, MT1E, MT1M, MT1X,
MT2A, MTR, NAMPT, NBPF14, NBPF15, NBPF9, NEAT1, NEFH, NFKBIA, NFKBIZ, NPIPB3, NPIPB5, NSA2, OGN, OMD, OPHN1, PAPSS2, PCSK1, PDLIM1, PEG3-AS1, PHYHD1, PILRB, PKD1P1, PLPP3, PLSCR4,
PLTP, PMP2, PMS2P9, PON2, PPP1R1B, PRODH, PRR18, PSD2, PTGDS, RAB31, RAB34, RASD1, RASEF, RBM3, RGS1, RHBDF2, RHOBTB3, RPL37A, RPL38, RPS26, RYR3, S100A8, S100P, SAT1, SDC4,
SERPINA3, SFRP2, SHISA6, SIGLEC10, SLC14A1, SLC18B1, SLC26A2, SLC38A12, SLC39A12, SLPI, SMG1P3, SNRPN, SOX9, SPARC, SPP1, SRGN, SSBP3, TARBP1, TBC1D3H, THAP9-AS1, TIMP1, TMEFF2, TNS2, TRIM47, TXNIP,
UPP1, VAMP1, VAMP2, VSIG4, VWF, WASF2, WBP2, WSB1, XIST, XRCC2, YWHAE, ZBTB16, ZFP36, ZNF385A, ZNF791, ZNF808, ZNG1F, ZNRF3, ZYX

Down-regulated or lower (356):
NUDT21, FABP3, ORC4, SLC32A1, CA10, EDNRB, P2RY12, ITPKA, LRRC57, CYP46A1, FSCN1, MRPS17, ASPHD2, VIP, CAMK4, TMEM263, HOMER1, ALDOA, CDK8, TMEFF1, GPR137C, SPRED1, NXPH1, RAB33A, KCNV1,
ROBO1, LINC01106, NICOL1, SOWAHA, DHCR24, FAHD1, RASA4, KCTD21, MAP2K4, LOC389831, RNF166, PLPPR5, OTUD6B, SERTM1, IRF9, PPIB, CYRIA, BCHE, TMEM196, FGF7, LIN7C, RPS4Y1, ARPP19, HADH, NWD2,
MRPS2, PEF1, CRIP2, SERTAD4BP, STARD4, HMGCR, LOC100506019, ZDHHC23, PSMB3, TMEM65, LINC01007, LRP1B, LOC729680, B3GALNT1, GALNTL5, STIP1, ABHD8, RAP2B, MPND, TPST2, TXNDC16, SRRD, ANKRD34C, ELOVL4, NRSN2,
ARL6, C1QTNF4, ARC, H2BC12, PENK, PFN1, C11orf87, PAK5, VXN, CDC40, LOC100510175, CALB2, JAZF1, GTF2I, DNAAF2, VTA1, CELF6, SPHKAP, C15orf40, CRNKL1, VSTM2A-OT1, PCP4L1, NETO2, NEGR1, CAMKK2,
PANX1, LRIF1, LGALS1, FHL2, GPI, NCEH1, ACOT7, NGEF, ZNF521, DENND4A, SLITRK2, SMN2, ZNF436, ALDH1A1, ANLN, PLK2, UBE2S, RAB8B, EPHA5, MIR7-3HG, RLIG1, PPP1R1A, CLCN4, SLC24A3, ATP6V1C1,
PKP4, GRPEL1, RERGL, FEM1B, CDK17, DNAJB4, ABHD17C, VLDLR, NCAM2, LRRN1, ILF2, B3GNT2, EPHX4, GMFB, YJEFN3, UBE2W, CDH13, RPL18AP3, DOK6, IER5, WDR24, TMEM160, BBS10, CKS2, SLC60A1,
SEPTIN5, ANO3, SLC71A1, LRCH2, LRRC3B, CLVS1, KCNF1, RASGRP1, ZDBF2, HS6ST2, KCND2, RCN1, CYP51A1, BRINP3, IFIT3, PSPH, DNAJC14, DDN, DNLZ, ACTR3B, CHRNA7, GABRA5, NECAB1, PCDHB10, SAMTOR,
LYPLA1, ATG101, STYK1, CCSAP, LY6H, PIP4K2C, RACGAP1, FREM3, FAM110C, YIPF5, ABCG2, ARPC4, CXCL10, SMIM43, NR4A2, CORO1A, SHISA9, GNAL, SELENOM, TMEM200A, TMEM132D, SEH1L, GSKIP, RASGRF2, LRRTM1,
GABRD, MRPS23, FARSA, GUF1, MCHR2, MATCAP2, UCHL3, YWHAZ, MRPL44, NRG3, PTBP2, LOC653602, ADRA2A, G3BP2, HSPA4, CDC37L1, CUTA, KCTD16, STIMATE, PEG10, SST, IFIT2, THSD7A, SPATA2L, AKAP5,
TAFA1, SHPRH, SIRT1, NECTIN3, TMEM158, PRCC, INPP5A, ZNHIT1, STAT1, LOC100288092, IFI44L, DNAJB1, TMEM183BP, PLCB1, DGKB, PPM1E, GPR83, IFIT1, RSAD2, MAST3, ADAMTS3, BBS12, LOC286052, RRAGB, EGR3,
PARK7, LSM7, TIPE1, CEP126, ARL14EP, CXADR, MSMO1, LOC100130705, ISG15, RRP15, PLPPR4, CALB1, LINC00622, MAL2, ARHGDIG, VSTM2A, CUL4B, SERF2, GPR22, ATP6V0B, GNAI1, MAN1A1, SLC25A46, LRRC8B, NUDT4,
MOB1B, MORC3, SLC16A14, MYT1L, HMGCS1, ISOC1, MX1, SCN3B, KCNJ9, RGS4, RERG, GNG3, XKR4, BBS7, RHBDD2, OAS1, NLK, KCNK12, IFI6, GLCE, CDK5R1, ZBTB6, KRABD4, TPD52L2, GPR26,
PTPN20, ARHGEF9, KIF21B, KCTD4, DCPH1, NRBF2, SRD5A1, BRINP3-DT, SSTR1, DACT1, ATL2, SEMA3C, RANGAP1, TRHDE, LRRTM4, CACNB3, GPNMB, SLC26A4-AS1, KIAA1549L, KLRC1, MIF, ATP2C1, EDIL3, HSPH1, CCL2,
CDH9, USP9Y, LMBR1, CA4, INSIG2, SLC39A10, HSPA13, CBLN4, ARPP21, TUSC2, GBP3, YTHDF3, LAMP5, ST6GAL2, KLF10, ARHGAP20, ADO, LIG4, DRD1, PTPRR, GPR17, OLFM3, MPLKIP, B3GALT2, CRYZ,
DUSP14, B3GAT1, LOC100290215, ZNF804A, PRDX5, EEIG2
